Organism: Homo sapiens
Source: Enrichr library LINCS L1000 Chem Pert
Set type: genes differentially expressed after treatment with a drug or compound
Resource: https://clue.io/

Up-regulated or higher (56):
KIR3DL1, RADX, ZSCAN5A, CREB3L1, CORO1A, ADCK2, ZXDC, ZSCAN2, HYOU1, ALMS1, PNLIPRP2, NPAS2, ITGA8, ST3GAL6, NPBWR2, ZWILCH, CCHCR1, HLTF, AHNAK, ALOX5AP, DDB2, NR2F6, COL8A1, BECN1, ZWINT,
ITGB3, UGDH, LIN7A, RARB, PMP22, LONP2, AKAP13, DNAJC4, ZNF148, RBM48, CGA, HDAC6, FLT1, ATAD2, GUF1, CHMP7, DHRS2, DCAF11, PMPCA, HHEX, EPS8, RNF34, CA4, NPAS1, IL16,
BICD1, CDH8, APOE, ZXDB, ZSWIM1, JMJD7

Down-regulated or lower (61):
FBLN1 OXCT1 DTNA STEAP1B SEC61A2 MFNG HSP90B1 COL11A2 LAMP5 PLA2G15 GTPBP1 C5 TFDP1 HAVCR1 HSPA1A HCK CDC42 APEH HSPH1 DERA PLSCR4 CASP6 ICAM3 CCNH SMNDC1
CHML FAM184A ZNF839 ZSCAN12 HERC4 PTBP2 KLHL21 EFCAB11 ZNHIT6 HINT1 GPATCH3 DICER1 COL10A1 ZNF586 CISD1 DAXX C2 CCNC ANKRD36BP2 ZNHIT2 POU5F1P4 ILK ZPBP AMPD3 ESR1
MYO10 DDX4 ZNF783 HERC6 EPAS1 STAT1 RFC2 MELK IGHM EDA CCR9

Gene set: CPC004 HEPG2 6H-mycophenolic acid-10.0
